# SRC knockdown 96h HT29

Organism: Homo sapiens
Source: Enrichr library L1000 Kinase and GPCR Perturbations
Set type: genes differentially expressed after knockdown, knockout, mutation or overexpression of the named gene
Resource: https://clue.io/

Up-regulated or higher (300):
NOX1, INSRR, RORB, N4BP3, ATF7, HYAL4, IST1, RNF17, AFDN, TGFB3, SNX13, CRACDL, SLC35A2, IGSF9B, ENTPD2, CHRNA4, KRIT1, KLHL24, SLC12A4, PIGQ, TIAM1, GRIK4, TNS4, RPS19, BMP8A,
MEF2D, ZBTB1, POFUT2, LOC145678, PCDHGB6, RAB40A, KCNA4, CTAGE11P, GOLGA8G, RTEL1, COPE, PDCD6, GNRHR, AVPR2, KCNK10, SOHLH2, ASIC4, REXO4, BRF1, OR10H1, C13ORF41, SLC16A8, ZXDB, CYTH2, HNF1A,
TRIM62, NR5A1, ZNF154, HTR3B, MMP1, PSD, SSTR5, FGF21, RELB, GPR45, HTR7, CES1P1, MAGEL2, BCAN, TLE1, LINC02249, MUC3B, RCE1, RMND5A, AARS1, ASIC3, PHLDA2, VRTN, HPS1, RGS12,
ROM1, SPP1, TP63, MKRN3, LOC729164, DDX42, NEU2, CADM4, HTR1E, PRX, BPESC1, CEMP1, RPS6KA6, BCL2, OR2H2, PCYT1B, ZIC4, RPL35A, SDK2, SCT, ADRA2C, TSC22D3, RXFP3, REEP2, MED14,
CEBPD, PTPRS, CIRSR, MTRF1L, CRX, WRNIP1, CDKN1A, TTLL5, ZNF343, DNM1, SYF2, INPP5E, POU1F1, PPP2R5B, LOC100130354, APC2, ZNF408, TP53BP1, SCNN1D, RNLS, KLF17P1, BOK, MINDY2, MAPK8IP2, SLC8B1,
PDZD7, NCOA3, MLEC, IQCC, FABP2, B9D2, GPBP1L1, SIAH1, IFNA2, MIR600HG, MAG, MAPK11, ZBTB7B, GNAT1, CLBA1, PDX1, PHLDB1, PAFAH2, MAGEB3, SCIN, TBC1D22B, TBX1, RPL28, CHST8, MRPS12,
DMP1, LILRB5, SOX15, CCDC92, TMEM94, MYH15, CRYBB2, KIF25-AS1, TFCP2, EXD3, TRMO, CROCCP3, STK25, PRDM9, MAP2K7, KRT3, SMG6, KCNK15, NOTCH1, FAM182A, GPR37L1, ZFTRAF1, ZC3H7B, CCR8, DYRK1B,
USP22, UBAP2L, SLC2A11, DAPK2, ICAM1, PLA2R1, EXTL1, P2RX3, CADPS, MED9, SUPT4H1, SOX4, SMG5, ABCB8, DNAJB12, MPPED1, HDAC5, IL9R, KLHL25, TRIM10, ASB4, MINDY1, ZNF224, TAOK2, HCRTR1,
APBB1, KCTD2, PSEN2, FSHB, PFKFB2, NRIP2, PRDM14, CFAP410, ZNF225, MMP24, OR3A2, ZNF446, FOXO4, TMPRSS5, RGR, ZNF221, SAMD14, DVL3, LILRA5, GRIK5, DOHH, TMCC2, ATXN2L, C5AR2, CHD2,
DDR1-DT, PNPLA2, SQSTM1, PSMD4, AMELX, SCCPDH, HES2, ARNT, PCDHGA11, ZNF701, FOXD2, PCDH11Y, KCNAB3, UBXN1, GLP1R, PAPOLB, DCAF8, RNF19A, HNF4G, RALGDS, WDTC1, HR, THPO, DAGLA, TTC38,
NPVF, PBXIP1, ACOXL, SPAG11A, HGC6.3, HBP1, HNF4A, ADGRG3, HDLBP, IGF2R, FGFR2, CALCOCO1, BLZF1, TLE6, FOXO3, HNRNPU, ZBTB11, KHDC4, SIGLEC8, ADCY1, CNGB1, MPL, RPS15, IL17B, POU6F1,
IFNA10, NSDHL, TTC39A, ITFG2, PRKAR1B, ARFGEF2, NIPAL3, SSTR3, BIN3-IT1, CIZ1, SMG7-AS1, ADRA1A, NEU1, CASP10, DRD3, SPACA1, PLD2, CCDC57, PTPRK, IQSEC3, NPC1, ASCL2, TSR1, IRGQ, JAK3

Down-regulated or lower (300):
ABCD1, ABHD6, ACTR8, ADAM5, ADRB1, AGFG2, AKAP5, AKIRIN2-AS1, ANAPC13, ANGPT4, ANKRD26, ANKS1B, ANXA7, AP3S2, ARHGAP11A, ARHGAP28, ASIP, ATAD5, ATG3, ATP2B3, ATXN8OS, AURKB, AVP, B4GALT2, BIRC5,
BLM, BRCA1, CAMK2A, CAMKK2, CC2D2B, CCDC102B, CCDC177, CCDC88A, CCHCR1, CCKAR, CCND3, CCNF, CD320, CD58, CDC25A, CDC25C, CDC45, CDCA8, CDK1, CENPA, CENPI, CENPM, CENPO, CENPS, CEP41,
CERNA1, CHAF1B, CLSPN, CMC2, CNGB3, CNOT9, COA1, COL19A1, CSRP1, CUL3, CUTC, CYLC2, DAB1, DCC, DCHS2, DCLRE1B, DENND2D, DGKE, DHODH, DIMT1, DLG2, DLGAP2, DMC1, DOT1L, DPF3,
DSCR4, DSN1, DTL, DUS2, E2F1, EED, EEF2KMT, EFCAB11, EIF2B3, EPM2A, ERCC4, ERP44, EXO1, EXOSC7, EXOSC9, FAM76A, FANCA, FANCI, FARS2, FBXO22, FGF16, FOXM1, FSTL4, GAD2, GAPDH,
GDF9, GEMIN4, GINS3, GJA9, GLP2R, GLRA1, GNAI3, GNAS, GNB1L, GNGT1, GPATCH4, GRK4, GSTCD, H3-4, H4C1, HAUS5, HDAC2, HECW1, HERC3, HJURP, HMG20B, HMGB1, HOXA6, HOXC11, HTR1B,
ICMT, IFNA6, IFT46, IFT56, IGHG1, IL1RAPL2, INCENP, INVS, JPT2, KAZALD1, KIAA0586, KIF2C, KIR2DS1, KRTAP1-3, KYAT1, LAMB4, LBX1, LOC100131298, LOC100131510, LOC730227, LPAL2, LPAR2, LRRC37BP1, MAP7D3, MBOAT7,
MCM10, MELK, MIA2, MIS18A, MMP27, MRPL22, MRPS18C, MTNR1B, MTOR, NAA11, NCAPH, NEIL3, NEUROD6, NIPSNAP3B, NOL10, NOS1, NPAS3, NPY2R, NRF1, NUP188, NUP205, NUP85, OGG1, OPRM1, OR10H3,
OR12D3, OR1D2, OR1G1, OR2J2, OR2J3, OR7E19P, ORC5, PAX7, PBOV1, PBRM1, PDE12, PGM1, PITPNB, PLK4, PLP2, POLA1, POLR2D, PON1, POP1, PREX2, PRKAG2, PRKCG, PRKN, PRMT8, PRODH2,
PROZ, PSMA5, PSMC3IP, PSMD9, PWAR5, PZP, RAD51, RAD51B, RFC2, RFPL1S, RIBC2, RIMS1, RIMS2, RNF14, RNF8, RPL21, RPL23A, RPL30, RPL32, RPL5, RPL9, RPP40, RPS14, RPS18, RPS24,
RPS27, RPS3A, RPSA, RYR2, S100A6, SCAND2P, SCGB1D1, SEC22A, SEMA7A, SGCB, SHBG, SIKE1, SIM2, SKA1, SLC1A6, SLC25A46, SLC35F2, SLC66A1, SLC6A5, SLC75A1, SLC7A4, SMC4, SNRPD1, SNTB2, SNX6,
SPAG5, SPDEF, SRPX2, SSTR1, SSX7, STK24, SUV39H2, TAAR2, TADA2A, TAPT1, TAS2R14, TAS2R4, TBL1Y, TBL2, TDP1, TECTA, TEDC2, THUMPD2, TIMM9, TIPIN, TLL1, TMLHE, TMOD2, TNNI3K, TOP2A,
TOP3A, TOPBP1, TRAIP, TRIM48, TRPC3, TTBK2, TTC21B, TUB, UBE2C, UBE2D2, UBE2D4, UBOX5, UIMC1, USP1, WDHD1, YY2, ZBTB14, ZBTB32, ZCCHC4, ZNF287, ZNF592, ZNF821, ZSCAN12, ZSCAN32, ZW10
